Gene list: Simotinib_NCI-H2030
Species: Homo sapiens
Database: Harmonizome dataset Tahoe Therapeutics Tahoe 100M Perturbation Atlas
Description: Simotinib perturbation in NCI-H2030 cell line (Tahoe Therapeutics)
Set type: drug perturbation
Association: gene-drug perturbation associations by differential expression of gene following drug perturbation
Measurement: gene expression by RNA-seq

Increased expression (100):
HSP90AA1, GRAMD1B, VIM, TXNRD1, PABPC1, DYNC1H1, TM4SF1, TOP2A, NCEH1, BIRC3, FGB, PLOD2, HSP90B1, NQO1, SPTBN1, PDE4D, HSP90AB1, PKM, MT2A, HSPD1, CXCL8, TFPI2, RPL4, ADGRG6, ITGB1,
WWOX, RTN4, FGG, HNRNPA2B1, KIF5B, MKI67, AHR, NAMPT, ENO1, CCT5, USP3, DGKD, KPNB1, TPM3, TTC28, TUBB, RAD21, TMEM123, SLC2A3, ANKRD28, NNMT, NPM1, SP3, PRR16, YWHAZ,
ANP32E, ARHGEF12, SYNCRIP, SYNE2, ECT2, NPC1, RERE, DLGAP5, HIF1A, RPL7, PRKDC, NUCKS1, BICC1, CNOT6L, ARL6IP1, NCOA7, KMT2E, LANCL1, ANLN, NPLOC4, FHIT, MATR3, LDHA, PDIA3, BZW1,
SQSTM1, RRM2, NAP1L1, GPAT3, INPP4B, ENAH, ZNF292, EEF1A1, KDM3A, DST, YWHAB, EYA4, ERH, MYOF, NRP1, EFNA5, PDS5A, GPC6, XPO1, IFNAR2, TRIP12, THBS1, TNPO1, ZFR, QKI

Decreased expression (100):
ROBO2, TMSB10, KYNU, ARIH1, DSCAM, CMIP, RICTOR, HNRNPC, ANKRD11, IGFBP3, FTH1, RAB7A, SAMD4A, EGFR, EGR1, RBM25, ZSWIM6, PITPNC1, GLIS3, DENND4A, SMOC1, PTK2, RPL31, HIVEP2, COPA,
RPL36, KCNMA1, FTL, ELL2, HERC4, DOCK5, CTNND1, ACTN1, INTS6, MSRB3, GNB1, ABL2, NF1, PUM1, IER3, NR4A2, USP34, OSMR, HLA-B, NLK, TIAM2, CDK13, SHANK2, AKAP13, ASH1L,
EEF2, THSD4, AGAP1, BRD2, ATF4, NEDD4L, HYCC1, ZFAND3, WDR70, LARP4B, ARHGAP26, HDLBP, NOP58, CTBP2, SETD5, STAU1, DYM, FLNB, RCC1, ERO1A, FBXL2, EPAS1, PPP1R10, RPS19, NR4A1,
CUX1, TOP1, NSRP1, ARMH4, RFFL, PPP6R3, INO80, ZNF207, SEC31A, EHBP1, MAP4K4, PRG2, PAN3, PMEPA1, MEF2D, CTIF, TBCA, EXOC6B, SPDYA, GPATCH2L, SLC4A7, TBL1XR1, ZNF609, EXT1, PTP4A1
